# KHSRP

Organism: Homo sapiens
Source: CM4AI KOLF21J CRISPRi Gene Perturbation Atlas, Harmonizome

Up-regulated genes (280):
IRF8, PDIA2, DDX39B, OIT3, INCENP, GALNT14, HNRNPA0, IL6, TLDC2, MCF2, TRIM7, HTD2, UBE2N, SLC25A41, ANKRD33, MEP1A, NKIRAS2, PLK5, CASQ1, LAMTOR4, MBOAT4, HUS1B, LOC107986837, PRKAG3, POLR2G,
ANKRD40CL, SLC6A1, PATE4, ADAD2, COL20A1, KCNQ2, NMRK1, SLC13A5, TDRD6, MST1, WNT3A, SAMD7, PCDHGB2, TMEM98, FHIT, SETSIP, MPI, TMEM176A, SLC22A2, HNRNPL, PRSS53, MRPL40, P2RY6, WDR82, UVSSA,
KRT3, MUC17, CFAP99, TCFL5, LAT2, ZIM2, CCDC177, LOC124906892, SIGLEC9, MRPL11, TSPAN13, NRSN2, MPL, COL19A1, KLK3, PSMB2, FAM86B1, TMEM191B, IL17REL, CCDC154, FGF7, ADRB2, DUSP13B, P3H1, TBX21,
TUBA3D, C3orf22, MYADM, TCF21, WNT7B, COL6A2, CFAP53, GPX4, ERFL, VSTM2A, SLC22A10, HSD17B13, OR9H1, EVI2A, JPH2, HRCT1, HSPB9, SMIM31, ETAA1, DMRT1, COX17, OTUD6A, C21orf91, SLC47A2, WHAMM,
SLC3A2, PTGER2, NPR3, TMEM120A, UTS2, PTGER1, TMEM255A, NGB, LSM4, INO80E, HIPK4, SHOX, ABCG8, PTPN20, ABCD2, SLC22A16, PCDHB6, NECTIN4, SLC51B, LRRC56, SFTPB, POPDC2, ARR3, TBPL1, IL19,
USH1G, LPA, MRNIP, KHDC3L, YIPF7, RPL18, LSP1, OR7C1, TOMM7, CCDC87, C1orf185, GBP6, TOMM22, DLL4, CEACAM5, C9orf152, CD300LG, OSBPL6, FNDC9, TRIML1, OR8A1, PHETA1, CES3, CLDN16, SLC6A12,
ANXA1, CD226, SFTA2, SERPINE1, OXT, SLC34A2, SIX6, GPR18, GPR75, NT5DC4, PHKA2, PEAK3, THSD1, STRA8, FGR, SLCO2B1, EVPLL, PDYN, OR52A5, JAG2, WFDC13, BMP3, PLD6, NEU4, NUSAP1,
SPDYE11, AKR1B15, ADAMTS19, TPRN, SLC25A38, LEKR1, POLR2F, NDUFAB1, SCG2, CCL5, SIX1, PAX7, SMLR1, CEP128, SLFN12L, C1orf105, RBP4, CD1D, ACVRL1, EPO, PRRG2, PDZRN4, TMC2, LTB, CLEC3A,
DOC2A, CD22, KRTAP13-4, HSP90AA1, CMTM2, AQP10, SERPINA6, CYP3A4, CSNK2A2IP, RHCG, SERPINB3, CRYZL2P-SEC16B, JCHAIN, TPTE2, NIPAL4, OVCH2, ADTRP, PLBD1, CYS1, ADGRD2, ACTA1, SPINK13, GATA1, UGT2B17, GFI1B,
PPIA, GPER1, CASP5, TRPV3, LY6L, CAMP, SLC26A4, GATA6, FBXO45, AKR7L, CCDC63, C11orf42, CPB1, RNF17, PIWIL1, SPMIP8, CCDC18, NACA, GLMP, DDTL, TMPRSS13, CCDC92, LCN12, KLK4, TREX2,
NKAPL, EQTN, LYSMD4, TMEM253, ACTRT1, SCIN, COPG1, TMEM276-ZFTRAF1, KCNG2, LBR, ALAS2, SYT5, ALLC, PLEK2, KANK2, APOB, CSMD1, TLL2, SLC9B2, TECRL, RTP4, MPC2, ATP7B, PGLS, TTLL1,
DUSP29, PTGDR, LOC124906010, AFAP1L1, CHRNB3
